Organism: Homo sapiens
Source: Enrichr library LINCS L1000 Chem Pert
Set type: genes differentially expressed after treatment with a drug or compound
Resource: https://clue.io/

Up-regulated or higher (108):
- ACOT9 (acyl-CoA thioesterase 9)
- ADH5 (alcohol dehydrogenase 5 (class III), chi polypeptide)
- AGRN (agrin)
- AKIRIN2-AS1
- AKR1A1 (aldo-keto reductase family 1 member A1)
- AKR1B1 (aldo-keto reductase family 1 member B)
- AKR1C1 (aldo-keto reductase family 1 member C1)
- AKT3 (AKT serine/threonine kinase 3)
- ALDOB (aldolase, fructose-bisphosphate B)
- ANKRD12 (ankyrin repeat domain 12)
- AQP1 (aquaporin 1 (Colton blood group))
- ARID1A (AT-rich interaction domain 1A)
- ASPM (assembly factor for spindle microtubules)
- ATP11B (ATPase phospholipid transporting 11B (putative))
- ATP5F1D (ATP synthase F1 subunit delta)
- ATXN10 (ataxin 10)
- BLVRB (biliverdin reductase B)
- C11ORF48
- C5 (complement C5)
- CACNG4 (calcium voltage-gated channel auxiliary subunit gamma 4)
- CACNG5 (calcium voltage-gated channel auxiliary subunit gamma 5)
- CAPG (capping actin protein, gelsolin like)
- CARMIL1 (capping protein regulator and myosin 1 linker 1)
- CASKIN2 (CASK interacting protein 2)
- CCDC106 (coiled-coil domain containing 106)
- CCDC144A (coiled-coil domain containing 144A)
- CCL25 (C-C motif chemokine ligand 25)
- CCR9 (C-C motif chemokine receptor 9)
- CD81 (CD81 molecule)
- CDC5L (cell division cycle 5 like)
- CDHR1 (cadherin related family member 1)
- CEP76 (centrosomal protein 76)
- CHPF2 (chondroitin polymerizing factor 2)
- CHRD (chordin)
- CHRNA9 (cholinergic receptor nicotinic alpha 9 subunit)
- CLN3 (CLN3 lysosomal/endosomal transmembrane protein, battenin)
- CREB1 (cAMP responsive element binding protein 1)
- CRH (corticotropin releasing hormone)
- CYP2R1 (cytochrome P450 family 2 subfamily R member 1)
- DBH (dopamine beta-hydroxylase)
- DCLK1 (doublecortin like kinase 1)
- DICER1 (dicer 1, ribonuclease III)
- DKK3 (dickkopf Wnt signaling pathway inhibitor 3)
- DLEU2 (deleted in lymphocytic leukemia 2)
- EDEM3 (ER degradation enhancing alpha-mannosidase like protein 3)
- EFNB2 (ephrin B2)
- EIF2B3 (eukaryotic translation initiation factor 2B subunit gamma)
- ENDOU (endonuclease, poly(U) specific)
- EP300 (EP300 lysine acetyltransferase)
- EPN2 (epsin 2)
- ERG (ETS transcription factor ERG)
- ERGIC3 (ERGIC and golgi 3)
- ERLIN1 (ER lipid raft associated 1)
- ETV2 (ETS variant transcription factor 2)
- FAM149B1 (family with sequence similarity 149 member B1)
- FBXL12 (F-box and leucine rich repeat protein 12)
- GAPDH (glyceraldehyde-3-phosphate dehydrogenase)
- HDC (histidine decarboxylase)
- HDGFL3 (HDGF like 3)
- HEMK1 (HemK methyltransferase 1, mitochondrial release factors N(5)-glutamine)
- HGD (homogentisate 1,2-dioxygenase)
- HNF4G (hepatocyte nuclear factor 4 gamma)
- HNRNPAB (heterogeneous nuclear ribonucleoprotein A/B)
- HSD17B11 (hydroxysteroid 17-beta dehydrogenase 11)
- HSP90B1 (heat shock protein 90 beta family member 1)
- IGF1R (insulin like growth factor 1 receptor)
- INO80B (INO80 complex subunit B)
- ITGB3BP (integrin subunit beta 3 binding protein)
- JPT2 (Jupiter microtubule associated homolog 2)
- KCNF1 (potassium voltage-gated channel modifier subfamily F member 1)
- LAP3 (leucine aminopeptidase 3)
- LARS2 (leucyl-tRNA synthetase 2, mitochondrial)
- MAP2K4 (mitogen-activated protein kinase kinase 4)
- MPIG6B (megakaryocyte and platelet inhibitory receptor G6b)
- MRPL24 (mitochondrial ribosomal protein L24)
- NALF1 (NALCN channel auxiliary factor 1)
- NCK1 (NCK adaptor protein 1)
- NEK3 (NIMA related kinase 3)
- NPAS1 (neuronal PAS domain protein 1)
- NPRL2 (NPR2 like, GATOR1 complex subunit)
- PKP3 (plakophilin 3)
- PLA2G2E (phospholipase A2 group IIE)
- PLS1 (plastin 1)
- PMM2 (phosphomannomutase 2)
- PRKX (protein kinase cAMP-dependent X-linked catalytic subunit)
- PTK2B (protein tyrosine kinase 2 beta)
- RABL6 (RAB, member RAS oncogene family like 6)
- REEP5 (receptor accessory protein 5)
- RPA2 (replication protein A2)
- SH3BP5 (SH3 domain binding protein 5)
- SNHG20 (small nucleolar RNA host gene 20)
- SPACA9 (sperm acrosome associated 9)
- STIMATE (STIM activating enhancer)
- SYK (spleen associated tyrosine kinase)
- SYNGR3 (synaptogyrin 3)
- TAFAZZIN (tafazzin, phospholipid-lysophospholipid transacylase)
- TMEM258 (transmembrane protein 258)
- UBQLN2 (ubiquilin 2)
- VWA7 (von Willebrand factor A domain containing 7)
- XPNPEP2 (X-prolyl aminopeptidase 2)
- ZNF148 (zinc finger protein 148)
- ZNF586 (zinc finger protein 586)
- ZNF787 (zinc finger protein 787)
- ZNHIT3 (zinc finger HIT-type containing 3)
- ZSCAN12 (zinc finger and SCAN domain containing 12)
- ZSCAN16 (zinc finger and SCAN domain containing 16)
- ZYX (zyxin)
- ZZEF1 (zinc finger ZZ-type and EF-hand domain containing 1)

Down-regulated or lower (182):
AARS1, AASDHPPT, ABCD1, ACTB, ACTR5, ADAM3A, ADAM5, ADGRE5, AGXT, AHCYL2, AJAP1, ALDH1B1, ALDOA, ALDOC, AMD1, AMELY, ANKHD1, ANKRD36BP2, ANXA2P3, APAF1, APPBP2, APRT, ARHGAP28, ARHGAP33, ARHGEF12,
ARL1, ARMC8, ASB1, ASB8, ASMT, ATP2A3, ATP5MJ, ATP8B4, BCAR3, BCL6, BTN3A1, C14orf93, C2CD2, CA12, CACNA1I, CACNG1, CACNG2, CALCA, CAPN2, CASK, CASP2, CCDC33, CCDC40, CCDC88A, CCL18,
CCL8, CD3G, CD4, CD47, CD7, CD80, CD84, CD86, CDC16, CDC25A, CDHR5, CDKL5, CEACAM7, CES3, CFAP410, CGA, CHRNE, CIAPIN1, CLEC1B, CLSTN1, CLTB, CMA1, CMPK1, CNIH1, CNOT3,
CNOT4, CNOT6, COPB2, COX7A2, COX7B, CPNE3, CPSF7, CR2, CRYBB1, CSTF1, CTAG2, CTNND1, CYP1A1, DAXX, DDOST, DEGS1, DENND3, DFFB, DNAJA2, DOK4, DPP6, DSP, DUSP3, EFHC1, EGFL6,
EIF5A, ELAVL1, ELAVL4, ELF4, ELK4, EPB41L4B, ERBB2, ETAA1, ETNK1, EVA1B, FASTKD5, FBRS, FBXL18, FBXO11, FERMT2, FLJ11292, FN3K, FOXN1, FRMD4A, FRMPD1, FUBP1, FXYD3, GABBR2, GAR1, GAS7,
GDNF, GFI1B, GMNN, GNPAT, GPATCH3, GPM6A, GPR161, GRK3, GUCY1A2, H2BC5, HBB, HMMR, HNRNPC, HOOK1, HROB, IGHM, IKBKB, IKBKE, ILRUN, IPO13, JADE2, JMJD7, KCNK5, KIFBP, KLF15,
KYAT3, LRRC41, LSR, MTCL1, MYL9, NENF, NIBAN1, NPY, NRIP1, OXCT1, POLB, POLD4, POP4, POU2F2, PPP1CA, PPP1R13B, PSME2, PTK2, SACK1E, SPAG7, ST3GAL5, STAT5B, STX4, TAOK2, TGFBR2,
TIMM17B, TMCO1, TRAPPC6A, UBE3C, WASF3, WIPF2, ZC2HC1C

Gene list: CPC006 MCF7 24H-arachidonyl trifluoro-methyl ketone-80.0
